Set: antimycin A-1414
Species: Homo sapiens
Database: Enrichr library Old CMAP
Set type: genes differentially expressed after treatment with a drug or compound
Resource: http://www.broadinstitute.org/cmap/

Up-regulated or higher (100):
- LRRK1 (leucine rich repeat kinase 1)
- WSB1 (WD repeat and SOCS box containing 1)
- SIGLEC15 (sialic acid binding Ig like lectin 15)
- FRY (FRY microtubule binding protein)
- PIDD1 (p53-induced death domain protein 1)
- FKBP6 (FKBP prolyl isomerase family member 6 (inactive))
- NADK (NAD kinase)
- ANGPTL2 (angiopoietin like 2)
- SHFL (shiftless antiviral inhibitor of ribosomal frameshifting)
- SIRAL2 (SIR2 antiphage like 2)
- NFATC4 (nuclear factor of activated T cells 4)
- SCAMP1 (secretory carrier membrane protein 1)
- SERPINB2 (serpin family B member 2)
- EIF5 (eukaryotic translation initiation factor 5)
- ZMYM2 (zinc finger MYM-type containing 2)
- GAB2 (GRB2 associated binding protein 2)
- STN1 (STN1 subunit of CST complex)
- SOHLH2 (spermatogenesis and oogenesis specific basic helix-loop-helix 2)
- XPNPEP3 (X-prolyl aminopeptidase 3)
- RTL10 (retrotransposon Gag like 10)
- ADA (adenosine deaminase)
- FCGR2C (Fc gamma receptor IIc (gene/pseudogene))
- GNB1L (G protein subunit beta 1 like)
- HS6ST1 (heparan sulfate 6-O-sulfotransferase 1)
- GABPB1 (GA binding protein transcription factor subunit beta 1)
- LRCH4 (leucine rich repeats and calponin homology domain containing 4)
- E2F4 (E2F transcription factor 4)
- WHR1 (winged helix repair factor 1)
- PICK1 (protein interacting with PRKCA 1)
- GIMAP5 (GTPase, IMAP family member 5)
- SRD5A1 (steroid 5 alpha-reductase 1)
- OLFML2A (olfactomedin like 2A)
- C8orf44 (chromosome 8 putative open reading frame 44)
- SPTB (spectrin beta, erythrocytic)
- ARHGEF12 (Rho guanine nucleotide exchange factor 12)
- THRB (thyroid hormone receptor beta)
- NR1D2 (nuclear receptor subfamily 1 group D member 2)
- CDHR2 (cadherin related family member 2)
- EML2 (EMAP like 2)
- POU4F1 (POU class 4 homeobox 1)
- CEP170B (centrosomal protein 170B)
- PATZ1 (POZ/BTB and AT hook containing zinc finger 1)
- NFE2L3 (NFE2 like bZIP transcription factor 3)
- MTMR2 (myotubularin related protein 2)
- AGPAT3 (1-acylglycerol-3-phosphate O-acyltransferase 3)
- MYH14 (myosin heavy chain 14)
- PTPRT (protein tyrosine phosphatase receptor type T)
- CALML3 (calmodulin like 3)
- SLC8B1 (solute carrier family 8 member B1)
- FSCN1 (fascin actin-bundling protein 1)
- ALDH1L1 (aldehyde dehydrogenase 1 family member L1)
- PLIN2 (perilipin 2)
- VARS1 (valyl-tRNA synthetase 1)
- LOC100127972
- WRN (WRN RecQ like helicase)
- CYB561 (cytochrome b561)
- KIFAP3 (kinesin associated protein 3)
- SETD4 (SET domain containing 4)
- WIPI1 (WD repeat domain, phosphoinositide interacting 1)
- SRR (serine racemase)
- HOOK2 (hook microtubule tethering protein 2)
- SLIT1 (slit guidance ligand 1)
- HIVEP3 (HIVEP zinc finger 3)
- CCT6B (chaperonin containing TCP1 subunit 6B)
- PRDM11 (PR/SET domain 11)
- LYRM1 (LYR motif containing 1)
- FTH1P5 (ferritin heavy chain 1 pseudogene 5)
- NR4A1 (nuclear receptor subfamily 4 group A member 1)
- LDLRAD4 (low density lipoprotein receptor class A domain containing 4)
- H4C3 (H4 clustered histone 3)
- IDH3G (isocitrate dehydrogenase (NAD(+)) 3 non-catalytic subunit gamma)
- G0S2 (G0/G1 switch 2)
- ADAMTS13 (ADAM metallopeptidase with thrombospondin type 1 motif 13)
- TSPYL2 (TSPY like 2)
- PADI1 (peptidyl arginine deiminase 1)
- TRMT11 (tRNA methyltransferase 11)
- CNMD (chondromodulin)
- C5AR1 (complement C5a receptor 1)
- YIPF4 (Yip1 domain family member 4)
- SMARCA4 (SWI/SNF related BAF chromatin remodeling complex subunit ATPase 4)
- ZNF226 (zinc finger protein 226)
- RHOH (ras homolog family member H)
- KRT85 (keratin 85)
- INSL4 (insulin like 4)
- SALL2 (spalt like transcription factor 2)
- RHBDF2 (rhomboid 5 homolog 2)
- ICAM1 (intercellular adhesion molecule 1)
- TRABD (TraB domain containing)
- MAFB (MAF bZIP transcription factor B)
- EGR1 (early growth response 1)
- MIR9-1HG (MIR9-1 host gene)
- TPSG1 (tryptase gamma 1)
- ALDH6A1 (aldehyde dehydrogenase 6 family member A1)
- PRDM4 (PR/SET domain 4)
- TRPM3 (transient receptor potential cation channel subfamily M member 3)
- MED7 (mediator complex subunit 7)
- ADPRM (ADP-ribose/CDP-alcohol diphosphatase, manganese dependent)
- TMSB4Y (thymosin beta 4 Y-linked)
- C2CD2L (C2CD2 like)
- REEP4 (receptor accessory protein 4)

Down-regulated or lower (100):
- DYNLL1 (dynein light chain LC8-type 1)
- SLC31A1 (solute carrier family 31 member 1)
- AP1B1 (adaptor related protein complex 1 subunit beta 1)
- URM1 (ubiquitin related modifier 1)
- E2F8 (E2F transcription factor 8)
- GIMAP6 (GTPase, IMAP family member 6)
- STXBP3 (syntaxin binding protein 3)
- ERCC3 (ERCC excision repair 3, TFIIH core complex helicase subunit)
- SCMH1 (Scm polycomb group protein homolog 1)
- RNASE2 (ribonuclease A family member 2)
- JUNB (JunB proto-oncogene, AP-1 transcription factor subunit)
- RALY (RALY heterogeneous nuclear ribonucleoprotein)
- BCL7C (BAF chromatin remodeling complex subunit BCL7C)
- LOC285830
- SFXN1 (sideroflexin 1)
- CCNE2 (cyclin E2)
- ASF1B (anti-silencing function 1B histone chaperone)
- FZD2 (frizzled class receptor 2)
- TRPC4AP (transient receptor potential cation channel subfamily C member 4 associated protein)
- PCNA (proliferating cell nuclear antigen)
- ATP5PF (ATP synthase peripheral stalk subunit F6)
- OSTF1 (osteoclast stimulating factor 1)
- TMED1 (transmembrane p24 trafficking protein 1)
- ATAD2B (ATPase family AAA domain containing 2B)
- TJP2 (tight junction protein 2)
- CTDP1 (CTD phosphatase 1)
- NEDD4 (NEDD4 E3 ubiquitin protein ligase)
- MLLT11 (MLLT11 transcription factor 7 cofactor)
- MAVS (mitochondrial antiviral signaling protein)
- CD83 (CD83 molecule)
- RBM47 (RNA binding motif protein 47)
- UBAC1 (UBA domain containing 1)
- SNRNP40 (small nuclear ribonucleoprotein U5 subunit 40)
- PELI2 (pellino E3 ubiquitin protein ligase family member 2)
- RP2 (RP2 activator of ARL3 GTPase)
- FAM111A (FAM111 trypsin like peptidase A)
- GINS2 (GINS complex subunit 2)
- NCKAP1L (NCK associated protein 1 like)
- MFSD12 (major facilitator superfamily domain containing 12)
- TUBB6 (tubulin beta 6 class V)
- PAQR4 (progestin and adipoQ receptor family member 4)
- ABHD3 (abhydrolase domain containing 3, phospholipase)
- QPRT (quinolinate phosphoribosyltransferase)
- PRKX (protein kinase cAMP-dependent X-linked catalytic subunit)
- KIFC1 (kinesin family member C1)
- CBR1 (carbonyl reductase 1)
- RAB8A (RAB8A, member RAS oncogene family)
- GTF2F2 (general transcription factor IIF subunit 2)
- DENND4A (DENN domain containing 4A)
- BARD1 (BRCA1 associated RING domain 1)
- BCORL1 (BCL6 corepressor like 1)
- EXOSC9 (exosome component 9)
- CFAP74 (cilia and flagella associated protein 74)
- DEAF1 (DEAF1 transcription factor)
- PPM1G (protein phosphatase, Mg2+/Mn2+ dependent 1G)
- DCLRE1A (DNA cross-link repair 1A)
- NXF1 (nuclear RNA export factor 1)
- CLPTM1 (CLPTM1 regulator of GABA type A receptor forward trafficking)
- TNFRSF1B (TNF receptor superfamily member 1B)
- HELLS (helicase, lymphoid specific)
- GPR183 (G protein-coupled receptor 183)
- KMT5A (lysine methyltransferase 5A)
- EXO1 (exonuclease 1)
- PLEKHO1 (pleckstrin homology domain containing O1)
- CDC6 (cell division cycle 6)
- PARG (poly(ADP-ribose) glycohydrolase)
- UNG (uracil DNA glycosylase)
- TVP23B (trans-golgi network vesicle protein 23 homolog B)
- CPOX (coproporphyrinogen oxidase)
- ADM (adrenomedullin)
- CARHSP1 (calcium regulated heat stable protein 1)
- GTF3C5 (general transcription factor IIIC subunit 5)
- NARF (nuclear prelamin A recognition factor)
- CHAF1B (chromatin assembly factor 1 subunit B)
- EDC4 (enhancer of mRNA decapping 4)
- NDUFA3 (NADH:ubiquinone oxidoreductase subunit A3)
- RBL1 (RB transcriptional corepressor like 1)
- KLHDC10 (kelch domain containing 10)
- RUNX1-IT1 (RUNX1 intronic transcript 1)
- C1GALT1 (core 1 synthase, glycoprotein-N-acetylgalactosamine 3-beta-galactosyltransferase 1)
- TBL1XR1 (TBL1X/Y related 1)
- BNIP3L (BCL2 interacting protein 3 like)
- MXRA8 (matrix remodeling associated 8)
- TK1 (thymidine kinase 1)
- KCNMB1 (potassium calcium-activated channel subfamily M regulatory beta subunit 1)
- SPX (spexin hormone)
- INSIG2 (insulin induced gene 2)
- POGLUT2 (protein O-glucosyltransferase 2)
- TXNIP (thioredoxin interacting protein)
- AP5S1 (adaptor related protein complex 5 subunit sigma 1)
- TFB2M (transcription factor B2, mitochondrial)
- SPC25 (SPC25 component of NDC80 kinetochore complex)
- STXBP2 (syntaxin binding protein 2)
- FADS2 (fatty acid desaturase 2)
- LTB (lymphotoxin beta)
- TPRA1 (transmembrane protein adipocyte associated 1)
- CHAC1 (ChaC glutathione specific gamma-glutamylcyclotransferase 1)
- KLF7 (KLF transcription factor 7)
- MPC1 (mitochondrial pyruvate carrier 1)
- NDC80 (NDC80 kinetochore complex component)
